Organism: Homo sapiens
Source: Enrichr library LINCS L1000 Chem Pert
Set type: genes differentially expressed after treatment with a drug or compound
Resource: https://clue.io/

Up-regulated or higher (36):
- AAK1 (AP2 associated kinase 1)
- ACTL8 (actin like 8)
- ALDH18A1 (aldehyde dehydrogenase 18 family member A1)
- APOE (apolipoprotein E)
- ARHGAP33 (Rho GTPase activating protein 33)
- ATP8A1 (ATPase phospholipid transporting 8A1)
- C1QA (complement C1q A chain)
- CACNG5 (calcium voltage-gated channel auxiliary subunit gamma 5)
- CAPN10 (calpain 10)
- CARMIL1 (capping protein regulator and myosin 1 linker 1)
- CEP72 (centrosomal protein 72)
- COL10A1 (collagen type X alpha 1 chain)
- COL11A1 (collagen type XI alpha 1 chain)
- COL16A1 (collagen type XVI alpha 1 chain)
- COL1A1 (collagen type I alpha 1 chain)
- EHD1 (EH domain containing 1)
- FAM234B (family with sequence similarity 234 member B)
- FN1 (fibronectin 1)
- FOSL2 (FOS like 2, AP-1 transcription factor subunit)
- FUBP1 (far upstream element binding protein 1)
- HBB (hemoglobin subunit beta)
- KIF15 (kinesin family member 15)
- NFATC3 (nuclear factor of activated T cells 3)
- NOS3 (nitric oxide synthase 3)
- NPAS1 (neuronal PAS domain protein 1)
- NRP2 (neuropilin 2)
- P2RY2 (purinergic receptor P2Y2)
- PPARG (peroxisome proliferator activated receptor gamma)
- PTK2B (protein tyrosine kinase 2 beta)
- PUF60 (poly(U) binding splicing factor 60)
- VWA7 (von Willebrand factor A domain containing 7)
- ZNF839 (zinc finger protein 839)
- ZNF93 (zinc finger protein 93)
- ZNRF4 (zinc and ring finger 4)
- ZRSR2 (zinc finger CCCH-type, RNA binding motif and serine/arginine rich 2)
- ZZEF1 (zinc finger ZZ-type and EF-hand domain containing 1)

Down-regulated or lower (45):
ADAMTS9, ADCY1, AGGF1, AKR1C1, ANXA2, ARF1, ARPP19, ASB1, BAD, BBIP1, BZW1, C2CD2, CCDC30, CD86, CDC16, CFLAR, CHST3, CNIH1, COLGALT2, CPEB1, CTTN, DENND6B, DPP6, EVA1B, FAT1,
FLNB, GABRE, GNAL, GRK3, GRM2, HADHB, HEBP1, HLTF, HROB, KCND2, LDAH, LPGAT1, MELK, NRAS, OXCT1, PCLAF, PLSCR1, STAT5B, TMEM242, TSPAN4

Gene set: CPC004 PC3 6H-wortmannin-10.0
